# LJP008 HEPG2 24H-decitabine-1.11

Organism: Homo sapiens
Source: Enrichr library LINCS L1000 Chem Pert
Set type: genes differentially expressed after treatment with a drug or compound
Resource: https://clue.io/

Up-regulated or higher (36):
- ANXA6 (annexin A6)
- BHLHE41 (basic helix-loop-helix family member e41)
- CDA (cytidine deaminase)
- CDC42 (cell division cycle 42)
- CKB (creatine kinase B)
- COPS7A (COP9 signalosome subunit 7A)
- CTSZ (cathepsin Z)
- DHRS2 (dehydrogenase/reductase 2)
- DUSP6 (dual specificity phosphatase 6)
- ENC1 (ectodermal-neural cortex 1)
- GAGE3
- IL7R (interleukin 7 receptor)
- INAVA (innate immunity activator)
- KLF10 (KLF transcription factor 10)
- KRT19 (keratin 19)
- MAPKAPK3 (MAPK activated protein kinase 3)
- MSMB (microseminoprotein beta)
- MT1X (metallothionein 1X)
- MT2A (metallothionein 2A)
- NOTCH1 (notch receptor 1)
- PDGFC (platelet derived growth factor C)
- PHLDA2 (pleckstrin homology like domain family A member 2)
- PNMA8A (PNMA family member 8A)
- PRR7 (proline rich 7, synaptic)
- QPRT (quinolinate phosphoribosyltransferase)
- S100A4 (S100 calcium binding protein A4)
- SCNN1A (sodium channel epithelial 1 subunit alpha)
- SDC4 (syndecan 4)
- SERPINB5 (serpin family B member 5)
- SERPINE1 (serpin family E member 1)
- SQSTM1 (sequestosome 1)
- SRC (SRC proto-oncogene, non-receptor tyrosine kinase)
- TAGLN2 (transgelin 2)
- TIGAR (TP53 induced glycolysis regulatory phosphatase)
- TIMP1 (TIMP metallopeptidase inhibitor 1)
- TUBA4A (tubulin alpha 4a)

Down-regulated or lower (17):
- AKT1 (AKT serine/threonine kinase 1)
- ALCAM (activated leukocyte cell adhesion molecule)
- ASNS (asparagine synthetase (glutamine-hydrolyzing))
- DDX3Y (DEAD-box helicase 3 Y-linked)
- GCH1 (GTP cyclohydrolase 1)
- GPNMB (glycoprotein nmb)
- GRWD1 (glutamate rich WD repeat containing 1)
- HBB (hemoglobin subunit beta)
- KDM5D (lysine demethylase 5D)
- NR2F2 (nuclear receptor subfamily 2 group F member 2)
- PLCB4 (phospholipase C beta 4)
- PRC1 (protein regulator of cytokinesis 1)
- PRKCH (protein kinase C eta)
- PXMP2 (peroxisomal membrane protein 2)
- SERPING1 (serpin family G member 1)
- SYBU (syntabulin)
- TBC1D9B (TBC1 domain family member 9B)
